Remodeling Arid1A Indispensable Hematopoiesis GSE125848 1
Homo sapiens, Enrichr library RNAseq Automatic GEO Signatures Human

Study: GSE125848
Set type: genes differentially expressed between conditions of a GEO RNA-seq study

Up-regulated or higher (250):
ABCA13, AC003006.7, AC009065.1, AC010970.2, ADAM15, ADAMTS10, ADARB1, ADGRB1, AEBP1, AFF2, AGRN, AIF1L, AK1, AL161905.1, AMN, ANGPTL2, ANGPTL6, ANKRD30BL, AP000344.4, ARAP2, ARAP3, ARHGEF16, ARHGEF17, ARID5A, ASB2,
ASPHD2, ATN1, ATOH8, ATP13A2, ATP6V1G2-DDX39B, AZI2, AZU1, BATF2, BAZ2B, C1QA, CA2, CABLES1, CACNA1E, CACNB3, CCDC136, CCL5, CD4, CD48, CERCAM, CFH, CGNL1, CHPF, CILP2, CLEC12A, CLEC4D,
CLEC4E, COL27A1, COPS7A, CRYBB1, CSF1, CSF3R, CST7, CTC-432M15.3, CTIF, CTSG, CYB561, CYFIP1, DAB2IP, DASS-161H22.6, DBN1, DCSTAMP, DDIT3, DIRC3, DLK1, DRD5P2, DST, DUSP15, DUSP5, ECM1, EGR1,
ELL2, EPB41L3, EPHA8, EPX, FAR2, FCGR1BP, FCGR2B, FGFRL1, FGR, FLVCR2, FMN1, FOXP4, FOXQ1, FURIN, FUT1, GAL3ST2, GATA2, GATA6, GBGT1, GBP5, GFI1, GHRL, GIMAP1-GIMAP5, GRAMD1B, GRAP,
GRIK3, GRIN2D, GRK3, GSG1, H1-10, HDC, HIVEP3, HOXB8, HOXB9, HR, HSPG2, HTRA3, IER2, IL2RB, INPP4B, ITGA2B, ITGA3, ITGA7, ITPRIP, JAG2, JPH2, KCNH2, KCNJ5-AS1, KCNK5, KCNMB1,
KIAA0040, KL, KLF3, KLHL6, KRT17P6, KRT79, LACC1, LCP2, LGALS12, LGALS9C, LGR4, LILRB1, LIN28B, LINC03040, LOXHD1, LOXL4, LPAL2, LPCAT2, MAP4K2, MAP7, MAPK10, MCAM, MGAT4B, MICALL2, MMP14,
MMP2, MMP25, MMP9, MPZ, MRC2, MYO7B, N4BP2L1, NKD1, NOL4L, NOVA2, NR2F1, NTNG2, P3H3, PAG1, PAOX, PCOLCE2, PDE6G, PEAR1, PHC1, PHC1P1, PKDCC, PLEKHO1, PLOD3, PLXNB2, PPFIA4,
PPM1F, PPP1R16B, PRAM1, PRG2, PROK2, PROS1, PRRT4, PRSS36, PTGDR2, PTPRU, PVR, PVRIG2P, PYROXD2, QSOX1, RAB31, RASGRF1, RCOR2, RGS16, RHBDF2, RHEX, RNF175, ROGDI, RP11-618I10.2, RP11-872D17.8, RPL21P133,
RTN4RL2, SDS, SEMA7A, SEMG1, SEPTIN1, SH2B2, SH2D2A, SIAH2, SLAMF8, SLC22A31, SLC27A3, SLC28A3, SLC2A9, SLC8B1, SLCO2A1, SPARC, SPECC1L-ADORA2A, SPEG, SRCIN1, STARD8, STIMATE-MUSTN1, STRA6, STRCP1, SUSD3, TAL1,
TFEC, TIE1, TLE1, TMEM273, TMEM71, TNFSF12-TNFSF13, TPSAB1, TPSB2, TRIM71, TSHZ3, TSPAN4, TUBA5P, TUBA8, UNC119, UNC5B, UPP1, VAT1, VIT, WWC3, YBX3, ZBTB46, ZBTB7B, ZNF467, ZNF536, ZNF831

Down-regulated or lower (250):
INO80B-WBP1 NIBAN3 SPECC1 BCR AKR1B1 CD53 GNAQ OFD1 RAB3C RAPGEF6 APBB1IP PSME1 HUNK SVIL DHRS9 MPZL1 AC007906.1 MICAL2 COL4A2 DIAPH1 RP11-196G11.1 N4BP2 TTC7A PLD4 CD1A
CD79A YES1 NINJ2 ATP1A2 S100A10 PNP CTD-2547L16.3 LCN6 ROPN1L HDAC9 STAG1 PTAFR GOLGA8F UPK3A GOLGA8CP WNT7B HNRNPA3P6 PSME2 GFI1B PDCL EFR3B FABP5P7 AC107983.4 CD84 TGS1
S1PR3 TPST1 CARHSP1 FNIP2 MCMBP HS6ST1 ANXA5 NCALD SLC1A3 DES NDUFB1 ALCAM ARL11 CRISPLD2 FGL1 CEP70 TBC1D1 ORC1 AP3B1 RAB11FIP1 PLCG1 SLC5A3 MALT1 ERG MSRB1
CBR3 CTHRC1 LRRK2 AC079325.6 LRRC8C CHP1 CCR2 SLC12A7 HVCN1 ACY3 SPATA6 ANXA8L1 FASTKD2 AFF1 TRIM24 S100A9 STOX1 SIGIRR CUX2 RIPOR2 PHLDA1 ETS2 TGM3 NCOA4 CIITA
CLDN12 S100A8 AGAP7P ATG13 MS4A14 TXN ADAMTS18 RP11-673C5.1 XYLT1 ADD3 MS4A4A OSBPL11 CXCR2P1 OSER1 EPHB3 GPR183 STS NQO1 BEND5 KATNAL1 CYSLTR1 MYO18A MAP1A DBI AFF3
STMN1 SLC36A1 E2F2 SLC37A3 MGAT4A EEPD1 STT3B KLLN SDC2 GLIPR1 BMP10 CAMSAP2 S100A4 ELL3 CD300LB RP11-1035H13.3 RPL36AL PUDP SNX10 UQCRB CRYBG1 KLHL4 SAT1 IFFO2 PJA2
MYT1 UBASH3B RAP2A ITGA6 SLC38A12 CXCR4 ICAM3 FGL2 GOLGA8N CD74 THBS4 ADCY9 BMP2 LDLRAD3 SH3BP5 EID1 GLIPR2 GAPT ITPKB RHOU CDC42EP3 MS4A7 GNG2 ANXA8 KRT81
OGDHL TLE2 NUDT7 PTEN C12orf75 NUCB2 STIM2 SLA ZDHHC20 HES2 GCNT2 TRGV1 GPR18 DHRS3 MBNL3 ADGRA2 ABCB10P4 RECQL ANXA2 HMGB1 SPACA9 CHI3L1 DGKE MCUB TASL
RP11-536P16.5 AC074141.1 KLF4 AHNAK FBP1 ACOX2 IRS1 PRF1 STX3 LYZ IKBIP ABCB10 CCDC69 NRM RNASE2 RELL1 NLRP3 RPL22L1 RP11-512M8.5 ICAM2 IFI30 SEMA3G LITAF SLC6A6 PIK3R3
PLAC8 SLPI ATP5MJ IL6R KCNG2 ASAP1 MYH10 IL1RN LILRA2 KMO DNMT3B SHANK1 PGD LTK LHFPL6 RAB20 KRT86 TMT1A SERINC2 HLA-DRA MIS18BP1 AQP5 PCLAF ANKHD1-EIF4EBP3 AL078584.1
